Set: Human CD4+lyphocytes 52 years vs 81 years GSE62373 aging:168
Species: Homo sapiens
Database: Enrichr library Aging Perturbations from GEO
Study: GSE62373
Set type: genes differentially expressed between older and younger samples
Resource: http://www.ncbi.nlm.nih.gov/geo/

Up-regulated or higher (210):
ABCC3, ACTB, ACTG1, AMY1C, ANP32B, ANXA5, APBB1IP, ARHGDIB, ASGR1, ATP5F1EP2, ATP5PD, ATP6V1B2, ATP6V1F, B2M, BEX5, BRI3, C12orf57, CAP1, CBR3, CD27, CD300LB, CD300LF, CD36, CD52, CD99,
CEBPB, CERS5, CETN2, CKLF, CLEC5A, CLIC1, CMTM8, COMMD6, COX4I1, COX7A2, COX7C, COX8A, CRIP1, CRIP2, CSNK2B, CST6, CTSL, CUBN, CYP1B1, DAD1, DDT, DHX32, DOCK10, EEF1A1, EGR1,
EGR2, EIF3E, EIF3G, EIF3K, EIF4A2, EMP1, EMP3, ENG, EPHB6, FAU, FCER1G, FCN1, FLVCR2, FPR3, FTL, GPX1, GPX4, GSDME, GSTM1, GSTM2, GSTO1, GZMM, H3-3A, HAVCR2, HEXB,
HLA-B, HLA-DRB1, HLA-DRB3, HMOX1, HNRNPA1P33, HSD17B14, HTRA1, IFI30, INPP5E, ITGAM, ITGAV, ITGB7, JAML, KIAA0513, KRTCAP2, LIAT1, LRRFIP1, LTA4H, MANBA, MAPKBP1, MARCO, MNDA, MT1A, MT1E, MT1F,
MT1X, MT2A, MYB, MYL12A, MYL12B, MYL6, NDUFA1, NDUFB11, NDUFB6, NEDD8, NHSL3, NME4, NOP10, NOP53, NPC2, NRROS, OAZ1, PCBP2, PCSK1N, PEBP1, PECAM1, PFDN5, PFN1, PGAP6, PLEK2,
PRKCA, PSAP, RAC2, RBX1, RENBP, RGCC, RHOG, RPL11, RPL12, RPL13AP20, RPL13AP3, RPL14, RPL17, RPL18, RPL18A, RPL19, RPL24, RPL27, RPL27A, RPL30, RPL31, RPL35, RPL35A, RPL36AL, RPL38,
RPL39, RPL4, RPS10, RPS11, RPS12, RPS13, RPS14, RPS15, RPS15A, RPS16, RPS17, RPS18, RPS2, RPS20, RPS25, RPS26, RPS26P11, RPS27, RPS27A, RPS29, RPS3, RPS3A, RPS4X, RPS5, RPS6,
RPS9, S100A10, S100A6, SARAF, SEC61G, SERF2, SH3BGRL2, SH3BGRL3, SLC16A8, SLC25A37, SLC35F2, SMC1A, SNHG5, SPRED1, SSR4, STX3, TAGLN2, TBCA, TM6SF1, TMEM258, TMEM43, TMSB10, TOMM7, TPT1, TSHZ2,
TSPAN14, TUBA1B, TXNDC17, TYROBP, UBA52, UCP2, UQCRHL, VIM, YBX3, ZNF439

Down-regulated or lower (390):
ABCB1, ACOD1, ACSL1, ACTA2, ADARB2, ADGRG5, ADM, ADORA2A, ADRA1D, ADRB2, AIM2, AIRIM, AK3, AKR1C3, AMD1, ANKRD36B, ANKRD37, AP3M2, APOBEC3A, AQP9, ARAP2, ARB2A, ARHGEF40, ARID4B, ASH1L,
AUTS2, BAG3, BAGE5, BATF, BCL3, BCL6, BCLAF1, BIRC3, C11orf24, C21orf91, CACNB3, CADM1, CALHM1, CAMTA1, CARD11, CARD9, CBS, CCDC174, CCL20, CCL23, CCL3, CCL8, CCNC, CCNH, CCR4,
CCZ1B, CD164, CD226, CD69, CD80, CDK5R1, CEBPD, CENPK, CEP350, CERT1, CFL2, CGAS, CHMP2B, CIAO3, CLEC12A, CLEC2B, CLECL1, CLIC5, CNTNAP1, CRACR2B, CRAMP1, CREBBP, CRY2, CSNK1G2, CTSW,
CTU1, CWC25, CXCL1, CXorf38, DAPK3, DCTN4, DDIT4, DDX17, DDX27, DDX6, DDX60, DHX38, DLG1, DLGAP2, DNAJA1, DNAJA4, DNAJB1, DNAJB14, DPF2, DRAM1, DTX3L, DUSP2, DUSP5, DUSP8, DYRK2,
EBI3, EIF2AK2, EIF2AK4, ELL, ELL2, ELMOD3, EOMES, EPHA4, EPSTI1, ERGIC2, ERLIN1, ESM1, EVC2, FBXW7, FGFBP2, FGFR1OP2, FGL2, FKBP4, FMO2, FOSB, FOXJ1, FYTTD1, GALNT14, GALNT4, GBP1P1,
GJB2, GK2, GLIPR1L2, GMCL1, GNL3L, GNLY, GPR119, GPR65, GPRIN3, GRAP2, GVINP1, GZMA, GZMB, GZMH, GZMK, HELZ2, HERC5, HERC6, HES4, HIRA, HLA-C, HNRNPR, HOXA6, HOXB1, HSPA1A,
HSPA1B, HSPA6, HSPB1, HSPH1, ICOS, ID2, IDI1, IFI44, IFI44L, IFIT1, IFIT2, IFIT3, IFITM1, IGF2BP1, IKZF1, IKZF3, IL18R1, IL18RAP, IL1A, IL1B, IL6, INSIG1, IPO8, IRF8, ISG15,
JPT1, JUN, KCNA3, KCNJ2, KLRG1, KRT23, KRT9, LAMP3, LILRA4, LOC101928714, LPP, LRRC14, LRRC41, LUZP1, LY6E, LYN, M6PR, MAIP1, MAN1A1, MAP3K8, MAS1, MBP, MFGE8, MFSD12, MIDN,
MINDY3, MKNK2, MMP14, MMP3, MRM3, MX1, MYC, NALF2, NBL1, NBPF9, NDUFS1, NEU4, NFAT5, NKG7, NNMT, NPAT, NR2C2, NR4A2, NRIP3, NSG1, NSG2, NUP58, NXPE3, OAS1, OASL,
ODC1, OFD1, OR2W5, OR52D1, OSBPL8, PARP9, PASK, PDE4D, PERP, PHACTR2, PHC3, PIK3AP1, PKD1L3, PLAC8, PLCH2, PLGRKT, PMAIP1, POLG, PPP1R16B, PPRC1, PPTC7, PRF1, PRICKLE2, PRKD3, PROK2,
PRR16, PRR5L, PSMD11, PSMD12, PSORS1C1, PTGDS, PTGER2, PTGER4, PTPRC, RABEP1, RASA2, RBAK, RBM12B, RBM33, RELB, RGMA, RGPD2, RILP, RIN2, RIPOR3, RND2, RNF113A, RNF125, RNF144B, RNF166,
RNF19A, RORA, RP1L1, RRAS2, RRN3, RSAD2, RSF1, RYBP, S100A1, SAMSN1, SARS2, SBDS, SBDSP1, SBNO2, SELPLG, SESTD1, SH2D2A, SHPK, SIPA1L3, SIRAL2, SLAMF7, SLC25A36, SLC46A2, SLC7A5, SLC7A6OS,
SLFN5, SMAD7, SNHG15, SNORA70, SNRPD3, SOCS1, SOCS3, SOX13, SP100, SPATA13, SPIN1, SPTY2D1, SRFBP1, SSH1, STOM, STRN3, SYAP1, SYTL3, SYTL5, TACO1, TAF4B, TAMALIN, TAOK1, TARP, TBC1D15,
TBC1D23, TENT4B, TENT5C, TFRC, TGFBRAP1, THBS1, THOC2, THRAP3, TIA1, TIAM1, TIMM10, TIPE1, TMEM273, TNF, TNFAIP6, TNFRSF9, TNFSF13B, TNFSF8, TNIK, TOE1, TP53INP2, TPM4, TRIM11, TRIM22, TSPAN18,
TTC7B, TUBA4A, TWIST1, UBALD2, UBE2H, UBN2, UGCG, UGGT1, UHMK1, USH1G, USP10, USP36, UTP23, VAX2, VPS11, VPS37B, VPS37D, VRK3, VSX2, WDR48, WDR86, WHAMM, XRN2, YIF1A, ZBP1,
ZBTB10, ZC2HC1A, ZER1, ZFAND2A, ZHX2, ZKSCAN2, ZNF165, ZNF234, ZNF24, ZNF264, ZNF326, ZNF358, ZNF600, ZNF821, ZRANB1
